# UBXN10

Organism: Homo sapiens
Source: CM4AI KOLF21J CRISPRi Gene Perturbation Atlas, Harmonizome

Up-regulated genes (288):
CIB4, HRH2, SLC9A2, MDGA1, TRPM8, ACADL, RGS9BP, DMRT1, DPF1, FLVCR2, CYP26B1, CD177, GFY, SHISA3, CFAP99, BTBD3, PI4KA, PLPP4, NPFFR1, NAGA, PNLDC1, TAF7L, DLL4, SLC6A4, WNT16,
KHDC3L, MGAT4D, LPAR4, NOTCH2NLB, EPHB6, SPINK1, GPRASP3, PLIN4, DCAF12L2, GMFG, CYP19A1, SLC30A2, DPF3, FGF10, OGA, RSPH10B, DNAJC5G, LAMP3, PI4K2A, SRR, AMIGO1, LPO, BEAN1, RBM43, GPR75-ASB3,
OVGP1, ARHGEF33, RPAP3, VCX3A, GPR150, SPAM1, CRIP1, HIC1, ZNF233, MRPL53, PCDHAC1, CXCL2, FAM186A, STOML1, HYAL1, ARL13A, SIGLEC7, TEX38, CRB1, WDR87, PCDHB10, CMA1, NELL1, PIK3C2G, ZIC5,
MLLT11, NT5DC3, DNAAF4, ATP1A4, MTA3, FAM167B, CFP, S100P, SLC5A9, SLC30A8, MYL3, MANSC4, MYL4, SPNS2, AHSG, TRPV3, OR6B1, CCDC158, FAM107A, RIPPLY2, OXER1, SEMA6B, ARAF, TRIM29, ZNF7,
DPP3, KANSL3, CFAP107, F10, P4HTM, CCDC187, SPMIP8, TMEM45B, GLT6D1, SPMIP10, LEAP2, ELOA2, CIST1, SULT1A2, ACSL5, GUCY2D, PAGE4, B3GNT8, PDIA2, MAMSTR, SSBP2, MLN, IL17C, HMX2, AQP4,
ZNF365, CCL19, SLC28A2, TFAP2E, TNFSF4, SLCO2B1, NT5DC4, BTBD17, PHRF1, MOBP, KCNV1, NYX, EBF4, NECTIN4, ARHGAP9, SPRY1, TNNI1, MORC2, ATOH1, PSORS1C2, ESPNL, ICAM1, VCF1, PCDHGA9, TTLL13,
INAFM2, NSG2, PPP1R42, KCNS1, ACAT1, KLRB1, IRX5, ELAVL2, PFKP, LRRC71, NMRK1, JAG1, ATG4A, C9orf152, ZNF398, ANXA1, SELPLG, TAS1R1, EP300, SNAPC2, DRD4, TCAF2, CMTM7, NDST4, PCDH12,
MAPKBP1, FGFR1OP2, MBNL1, GABPB2, COL8A1, CHRNA10, ENTR1, UBE2V1, OR52H1, UBA2, CNTN5, SERPINA10, ITIH4, HPX, BTK, SYT15B, CCDC174, TBXAS1, ZNF471, LCN15, ETNPPL, RBM42, IL11RA, F2, ABCA10,
SLA, ZCWPW1, BMI1, SMIM36, BTNL9, SAMD8, DLX3, POU2AF1, DMRTB1, ERFE, C7, SDS, HORMAD1, ARHGEF6, LRRTM2, KRT222, TMEM150B, KLHDC8A, ABCA9, CHTOP, RDX, CXorf65, OTOP2, IQCN, TECPR2,
OR6J1, CD22, ACTL10, SYCP2, CCN3, SCN10A, HNRNPAB, YY2, RXFP2, ARRB2, SPMIP9, IMPG1, COCH, SVEP1, HLTF, P2RY6, EGFLAM, PRRT1B, BTBD19, PLAC8L1, ACAN, DLG2, CCR10, ATP6V0C, LRRD1,
OBSL1, RPL38, VMP1, BMP5, C1orf146, EQTN, PDZRN4, KCNE2, PAX3, CNGA4, GABRA1, MAGEA4, RPS20, UGT1A8, TMEM106A, SYNGR1, AGMO, MYF5, FXYD5, TLCD2, INSL6, CST1, DNAAF8, APLN, VPS37C,
NBPF14, PSCA, CTXND1, PECAM1, ANGPTL6, IP6K3, ZSWIM5, DDX53, PTPRC, DPRX, RXRA, ZNF843, PTGFR
